# Loperamide (hydrochloride)_HCT15

Organism: Homo sapiens
Source: Harmonizome dataset Tahoe Therapeutics Tahoe 100M Perturbation Atlas
Set type: drug perturbation
Association: gene-drug perturbation associations by differential expression of gene following drug perturbation
Measurement: gene expression by RNA-seq

Loperamide (hydrochloride) perturbation in HCT15 cell line (Tahoe Therapeutics)

Increased expression (100):
- HSP90B1 (heat shock protein 90 beta family member 1)
- GBE1 (1,4-alpha-glucan branching enzyme 1)
- GOLGA4 (golgin A4)
- TMTC2 (transmembrane O-mannosyltransferase targeting cadherins 2)
- NPM1 (nucleophosmin 1)
- FTL (ferritin light chain)
- HSP90AB1 (heat shock protein 90 alpha family class B member 1)
- SQSTM1 (sequestosome 1)
- TMF1 (TATA element modulatory factor 1)
- APLP2 (amyloid beta precursor like protein 2)
- COPB1 (coat protein complex I subunit beta 1)
- COG6 (component of oligomeric golgi complex 6)
- SUCO (SUN domain containing ossification factor)
- SEC31A (SEC31 homolog A, COPII component)
- AKAP9 (A-kinase anchoring protein 9)
- TTC3 (tetratricopeptide repeat domain 3)
- ERO1A (endoplasmic reticulum oxidoreductase 1 alpha)
- UBA6 (ubiquitin like modifier activating enzyme 6)
- UACA (uveal autoantigen with coiled-coil domains and ankyrin repeats)
- ARL5B (ARF like GTPase 5B)
- MSMO1 (methylsterol monooxygenase 1)
- FDPS (farnesyl diphosphate synthase)
- SRP54 (signal recognition particle 54)
- VMP1 (vacuole membrane protein 1)
- ZNF292 (zinc finger protein 292)
- FHIP1A (FHF complex subunit HOOK interacting protein 1A)
- TMEM41B (transmembrane protein 41B)
- WDR26 (WD repeat domain 26)
- CDK19 (cyclin dependent kinase 19)
- INSIG2 (insulin induced gene 2)
- LUC7L3 (LUC7 like 3 pre-mRNA splicing factor)
- SLC7A11 (solute carrier family 7 member 11)
- P4HB (prolyl 4-hydroxylase subunit beta)
- RB1CC1 (RB1 inducible coiled-coil 1)
- ZNF638 (zinc finger protein 638)
- RNMT (RNA guanine-7 methyltransferase)
- BNIP3L (BCL2 interacting protein 3 like)
- PRELID2 (PRELI domain containing 2)
- EIF1 (eukaryotic translation initiation factor 1)
- MON2 (MON2 regulator of endosome-to-Golgi trafficking)
- ACBD3 (acyl-CoA binding domain containing 3)
- GOLGB1 (golgin B1)
- CCDC186 (coiled-coil domain containing 186)
- PPP1R15A (protein phosphatase 1 regulatory subunit 15A)
- KIAA1217 (KIAA1217)
- PLAUR (plasminogen activator, urokinase receptor)
- ARF4 (ARF GTPase 4)
- TNFRSF10B (TNF receptor superfamily member 10b)
- ASNS (asparagine synthetase (glutamine-hydrolyzing))
- GFPT1 (glutamine--fructose-6-phosphate transaminase 1)
- MINDY2 (MINDY lysine 48 deubiquitinase 2)
- CCNG2 (cyclin G2)
- SEC24A (SEC24 homolog A, COPII component)
- FAM117B (family with sequence similarity 117 member B)
- FOS (Fos proto-oncogene, AP-1 transcription factor subunit)
- PLOD2 (procollagen-lysine,2-oxoglutarate 5-dioxygenase 2)
- DNAJC3 (DnaJ heat shock protein family (Hsp40) member C3)
- ANKRD12 (ankyrin repeat domain 12)
- RPL21 (ribosomal protein L21)
- DDIT4 (DNA damage inducible transcript 4)
- PDIA3 (protein disulfide isomerase family A member 3)
- RIOK3 (RIO kinase 3)
- ELF3 (E74 like ETS transcription factor 3)
- ZNF654 (zinc finger protein 654)
- UFM1 (ubiquitin fold modifier 1)
- OGA (O-GlcNAcase)
- CYP51A1 (cytochrome P450 family 51 subfamily A member 1)
- PRKRIP1 (PRKR interacting protein 1)
- RPL23 (ribosomal protein L23)
- RNF24 (ring finger protein 24)
- HSPA5 (heat shock protein family A (Hsp70) member 5)
- SPTY2D1 (SPT2 chromatin protein domain containing 1)
- PDXDC1 (pyridoxal dependent decarboxylase domain containing 1)
- HNRNPDL (heterogeneous nuclear ribonucleoprotein D like)
- DSCAM (DS cell adhesion molecule)
- PHF3 (PHD finger protein 3)
- STARD4 (StAR related lipid transfer domain containing 4)
- LOC102724023 (glutamine amidotransferase class 1 domain containing 3B)
- TMEM39A (transmembrane protein 39A)
- TBC1D23 (TBC1 domain family member 23)
- ATF4 (activating transcription factor 4)
- SEC24D (SEC24 homolog D, COPII component)
- CCNL1 (cyclin L1)
- IBTK (inhibitor of Bruton tyrosine kinase)
- HMGCS1 (3-hydroxy-3-methylglutaryl-CoA synthase 1)
- ARFGEF3 (ARFGEF family member 3)
- SPAG9 (sperm associated antigen 9)
- NBAS (NBAS subunit of NRZ tethering complex)
- RABGEF1 (RAB guanine nucleotide exchange factor 1)
- NEBL (nebulette)
- MCL1 (MCL1 apoptosis regulator, BCL2 family member)
- HERC3 (HECT and RLD domain containing E3 ubiquitin protein ligase 3)
- TFG (trafficking from ER to golgi regulator)
- UBAP1 (ubiquitin associated protein 1)
- KDM4C (lysine demethylase 4C)
- HERPUD1 (homocysteine inducible ER protein with ubiquitin like domain 1)
- PGM3 (phosphoglucomutase 3)
- YTHDC1 (YTH N6-methyladenosine RNA binding protein C1)
- NFXL1 (nuclear transcription factor, X-box binding like 1)
- RARS1 (arginyl-tRNA synthetase 1)

Decreased expression (100):
FAT1, AHNAK, PTMA, HSP90AA1, TMSB10, MKI67, NDRG1, GAPDH, HNRNPA2B1, KRT18, NFAT5, PKM, SERINC5, KRT8, MSI2, IMMP2L, FHIT, TOP2A, PRKDC, ACTG1, TPM4, ENO1, FAF1, APBB2, WWOX,
DLG1, YWHAZ, AGAP1, DIAPH3, LPP, HNRNPU, UBE2E2, MED13L, CADPS, DCBLD2, POTEF, PRRC2B, MACF1, TUBA1B, TUBB, MGAT5, DDX17, FRMD5, CCND1, KPNB1, APP, TENM3, VTI1A, FUS, RAD51B,
ZNRF3, H1-0, HMGA2, PATJ, MYH9, PARD3, SPIDR, PHLDA1, EGFR, PABPC1, TPI1, GNB1, HELLS, NUCKS1, EIF4G3, SPTBN1, CTBP2, SH3BP4, ACTN4, SMYD3, EHBP1, MAGI3, TEAD1, RRM2, DIAPH2,
CUX1, NSD2, DEK, GMDS, HSPD1, HMGB1, ITGB4, ARID1B, MYO1D, TPT1, ILF3, LDHA, LMNA, SYNE2, ANKRD11, VCL, LOC112694756, PLEC, ACACA, PGK1, SLC2A1, PTPRG, PTK2, ZFHX3, BPTF
